Gene list: CGP77675
Species: Homo sapiens
Database: Enrichr library Proteomics Drug Atlas 2023
Set type: proteins whose abundance changes after treatment with a compound
Resource: https://www.nature.com/articles/s41587-022-01539-0

Up-regulated or higher (148):
- ABTB2 (ankyrin repeat and BTB domain containing 2)
- ACAT2 (acetyl-CoA acetyltransferase 2)
- ACSS2 (acyl-CoA synthetase short chain family member 2)
- ACVR1B (activin A receptor type 1B)
- ACVR2A (activin A receptor type 2A)
- ALDOC (aldolase, fructose-bisphosphate C)
- ANO1 (anoctamin 1)
- APLP2 (amyloid beta precursor like protein 2)
- APOB (apolipoprotein B)
- APOE (apolipoprotein E)
- ARL4A (ARF like GTPase 4A)
- B4GALT5 (beta-1,4-galactosyltransferase 5)
- CALCOCO2 (calcium binding and coiled-coil domain 2)
- CAVIN2 (caveolae associated protein 2)
- CD55 (CD55 molecule (Cromer blood group))
- CDA (cytidine deaminase)
- CLDN3 (claudin 3)
- CRY2 (cryptochrome circadian regulator 2)
- CSNK1D (casein kinase 1 delta)
- CSNK1E (casein kinase 1 epsilon)
- CTHRC1 (collagen triple helix repeat containing 1)
- CYP51A1 (cytochrome P450 family 51 subfamily A member 1)
- DHCR24 (24-dehydrocholesterol reductase)
- DHCR7 (7-dehydrocholesterol reductase)
- DOCK4 (dedicator of cytokinesis 4)
- DPH6 (diphthamine biosynthesis 6)
- DUSP4 (dual specificity phosphatase 4)
- DUSP6 (dual specificity phosphatase 6)
- EGR1 (early growth response 1)
- ERG28 (ergosterol biosynthesis 28 homolog)
- F2R (coagulation factor II thrombin receptor)
- F2RL1 (F2R like trypsin receptor 1)
- FAM199X (family with sequence similarity 199, X-linked)
- FASN (fatty acid synthase)
- FDFT1 (farnesyl-diphosphate farnesyltransferase 1)
- FDPS (farnesyl diphosphate synthase)
- FGFR1 (fibroblast growth factor receptor 1)
- FOXC1 (forkhead box C1)
- GDF15 (growth differentiation factor 15)
- GGPS1 (geranylgeranyl diphosphate synthase 1)
- GJC1 (gap junction protein gamma 1)
- GNE (glucosamine (UDP-N-acetyl)-2-epimerase/N-acetylmannosamine kinase)
- GPRC5A (G protein-coupled receptor class C group 5 member A)
- GRN (granulin precursor)
- HMGCR (3-hydroxy-3-methylglutaryl-CoA reductase)
- HMGCS1 (3-hydroxy-3-methylglutaryl-CoA synthase 1)
- HOXB8 (homeobox B8)
- HOXB9 (homeobox B9)
- HPCAL4 (hippocalcin like 4)
- HSD17B7 (hydroxysteroid 17-beta dehydrogenase 7)
- HSH2D (hematopoietic SH2 domain containing)
- IDH1 (isocitrate dehydrogenase (NADP(+)) 1)
- IDI1 (isopentenyl-diphosphate delta isomerase 1)
- IFNGR1 (interferon gamma receptor 1)
- IFRD1 (interferon related developmental regulator 1)
- IGSF8 (immunoglobulin superfamily member 8)
- ITGB4 (integrin subunit beta 4)
- ITM2B (integral membrane protein 2B)
- ITM2C (integral membrane protein 2C)
- JAG1 (jagged canonical Notch ligand 1)
- JAK3 (Janus kinase 3)
- JOSD1 (Josephin domain containing 1)
- KCNN4 (potassium calcium-activated channel subfamily N member 4)
- LDLR (low density lipoprotein receptor)
- LMBRD1 (LMBR1 domain containing 1)
- LPIN1 (lipin 1)
- LRP10 (LDL receptor related protein 10)
- LRP8 (LDL receptor related protein 8)
- LSS (lanosterol synthase)
- MAOB (monoamine oxidase B)
- MAP1LC3B2 (microtubule associated protein 1 light chain 3 beta 2)
- MMAB (metabolism of cobalamin associated B)
- MPZL2 (myelin protein zero like 2)
- MSMO1 (methylsterol monooxygenase 1)
- MSRB2 (methionine sulfoxide reductase B2)
- MVD (mevalonate diphosphate decarboxylase)
- MVK (mevalonate kinase)
- MYRF (myelin regulatory factor)
- NBR1 (NBR1 autophagy cargo receptor)
- NCOA4 (nuclear receptor coactivator 4)
- NDFIP2 (Nedd4 family interacting protein 2)
- NDRG1 (N-myc downstream regulated 1)
- NOTCH3 (notch receptor 3)
- NR4A2 (nuclear receptor subfamily 4 group A member 2)
- NT5E (5'-nucleotidase ecto)
- PBXIP1 (PBX homeobox interacting protein 1)
- PCDHGA10 (protocadherin gamma subfamily A, 10)
- PDE2A (phosphodiesterase 2A)
- PDE5A (phosphodiesterase 5A)
- PER1 (period circadian regulator 1)
- PER2 (period circadian regulator 2)
- PFKFB1 (6-phosphofructo-2-kinase/fructose-2,6-biphosphatase 1)
- PFKFB4 (6-phosphofructo-2-kinase/fructose-2,6-biphosphatase 4)
- PGPEP1 (pyroglutamyl-peptidase I)
- PIP (prolactin induced protein)
- PLEKHB2 (pleckstrin homology domain containing B2)
- PRF1 (perforin 1)
- PTPRF (protein tyrosine phosphatase receptor type F)
- PTPRS (protein tyrosine phosphatase receptor type S)
- PTTG1IP (PTTG1 interacting protein)
- RAB5B (RAB5B, member RAS oncogene family)
- RHOB (ras homolog family member B)
- RNF130 (ring finger protein 130)
- RNF145 (ring finger protein 145)
- RNF149 (ring finger protein 149)
- RNF19A (ring finger protein 19A, RBR E3 ubiquitin protein ligase)
- RUBCN (rubicon autophagy regulator)
- S100A14 (S100 calcium binding protein A14)
- SC5D (sterol-C5-desaturase)
- SCD (stearoyl-CoA desaturase)
- SCNN1A (sodium channel epithelial 1 subunit alpha)
- SDCBP (syndecan binding protein)
- SEMA3B (semaphorin 3B)
- SERINC1 (serine incorporator 1)
- SERPINB1 (serpin family B member 1)
- SERPINE2 (serpin family E member 2)
- SLC16A6 (solute carrier family 16 member 6)
- SLC1A1 (solute carrier family 1 member 1)
- SLC25A1 (solute carrier family 25 member 1)
- SLC38A2 (solute carrier family 38 member 2)
- SLC43A2 (solute carrier family 43 member 2)
- SLC49A4 (solute carrier family 49 member 4)
- SLC7A11 (solute carrier family 7 member 11)
- SLFN5 (schlafen family member 5)
- SPATA13 (spermatogenesis associated 13)
- SPINT2 (serine peptidase inhibitor, Kunitz type 2)
- SPTBN5 (spectrin beta, non-erythrocytic 5)
- SQLE (squalene epoxidase)
- SQSTM1 (sequestosome 1)
- STN1 (STN1 subunit of CST complex)
- TAX1BP1 (Tax1 binding protein 1)
- TESC (tescalcin)
- TM7SF2 (transmembrane 7 superfamily member 2)
- TMEM106B (transmembrane protein 106B)
- TMEM185B (transmembrane protein 185B)
- TMEM200A (transmembrane protein 200A)
- TMEM59 (transmembrane protein 59)
- TNFRSF10B (TNF receptor superfamily member 10b)
- TNFRSF10D (TNF receptor superfamily member 10d)
- TNFRSF21 (TNF receptor superfamily member 21)
- TNFRSF6B (TNF receptor superfamily member 6b)
- TP53I3 (tumor protein p53 inducible protein 3)
- TRIM2 (tripartite motif containing 2)
- TSPAN14 (tetraspanin 14)
- UBL3 (ubiquitin like 3)
- UGCG (UDP-glucose ceramide glucosyltransferase)
- WIPI1 (WD repeat domain, phosphoinositide interacting 1)
- ZDHHC20 (zDHHC palmitoyltransferase 20)

Down-regulated or lower (145):
ANLN ANTKMT ARHGAP11A ARL14EPL ATAD2 ATAD5 AURKB BRCA1 BUB1 BUB1B C2CD3 CCDC170 CCN1 CCNA2 CCNB1 CCNB2 CDC20 CDC25B CDC25C CDC7 CDCA2 CDCA3 CDCA8 CDK6 CDKN3
CENPE CENPF CEP57 CEP95 CHRNA5 CIP2A CKAP2L COQ10B COX10 CPA4 CTNNAL1 DCLRE1A DEPDC1B DIAPH3 DIPK1B DLGAP5 DNA2 DNMT1 DONSON E2F8 ESPL1 EXPH5 F3 FANCA FANCG
G2E3 GAS6 GMNN GPSM2 GTSE1 HELLS HMMR HNRNPA1 HOXA10 INCENP KIF11 KIF18A KIF20A KIF20B KIF22 KIF2C KMT2B KNL1 KNSTRN KPNA2 LRR1 MCPH1 MIS18A MIS18BP1 MKI67
MTRR MYBL1 MYBL2 NDC80 NFE2L1 NFE2L3 NKAP NR1D1 NUF2 OIP5 PBK PCLAF PCSK6 PDSS1 PIMREG PKHD1 PLK1 POLK PPP1R12B PPP1R15B PRELID3B PRR11 PSRC1 PTTG1 QKI
RAD51 RAD51AP1 RAD54B RADX RCHY1 RGS3 RHOBTB3 RND3 RRM2 RUSC1 SACK1D SEMA6B SEMA7A SHCBP1 SKA1 SKA2 SKP2 SLBP SON SPAG5 SPDL1 STARD7 STC2 STK17B SUV39H1
SYDE1 TK1 TOP2A TPX2 TTK TYMS UBE2C UBE2S UBE2T UBE3D UCK2 VDR WDR76 ZNF142 ZNF217 ZNF28 ZNF507 ZNF544 ZNF721 ZRANB1
